Organism: Homo sapiens
Source: CM4AI KOLF21J CRISPRi Gene Perturbation Atlas, Harmonizome

Up-regulated genes (191):
A3GALT2, ABCA10, ADAMDEC1, ADAT3, ADRA1D, AMER2, APOBEC1, APOBEC3H, AQP10, ARHGDIB, ASB15, ASB9, ATP2B3, ATRAID, B3GNT6, BTK, BUD31, C20orf202, C2CD4B, CABS1, CACNA1S, CATIP, CBLN3, CCDC154, CD274,
CD8B2, CDH5, CDHR5, CFAP90, CIITA, CLPS, CNN3, COA6, COL19A1, COL4A2, COX7A2L, COXFA4L2, CTDSP2, CXorf58, CYP2A6, CYP2C8, CYP4X1, CYSLTR1, DCAF4L1, DCDC1, DCT, DDX28, DDX46, DHX9, DIPK1C,
DMBX1, EDAR, EPX, ESAM, EZHIP, FAAH, FAM25A, FBXL13, FBXW10, FGF10, FNDC1, FOXA2, FOXD1, FUT5, GABRA6, GCHFR, GCM2, GJA3, GJB1, GNAT1, GNG14, GOLGA6L4, GPBAR1, GPR52, GPR83,
GPX2, GPX6, H2BC3, HAVCR1, HEPACAM, HLA-DRB5, IBSP, IL23R, IL31RA, KCNA1, KCNA6, KCNS1, KLF4, KLHL3, KRT72, KRT80, KRTAP13-4, LEKR1, LGALS2, LRRC43, LSM5, LY86, MAGEA12, MAGEC3, MAP3K20,
MBOAT1, MC5R, MMP21, MRPL48, MS4A13, MSX2, MUC17, MYH13, MYLK2, NDST4, NLRP8, NMUR2, NPPC, NR0B1, NWD2, NXF2B, OIT3, OR51A7, PCDHB8, PCDHGC5, PEAR1, PECAM1, PGAM4, PIK3CB, PIN1,
PITPNC1, PITX1, PLXNB3, PNPLA1, POSTN, PPTC7, PRLHR, PSCA, PSG3, PSMA3, PSMA4, RASAL3, RBM17, RGS11, RGS4, RHAG, RIOK3, RNF25, RPL7A, RPS16, RSPH4A, S100A5, SCN9A, SDR16C5, SERPINA3,
SERPINB5, SIGIRR, SIGLECL1, SLC32A1, SLFN12L, SLITRK6, SMIM5, SMYD1, SNPH, SORD, SOST, SPDYE11, SPDYE6, SPHKAP, SPMIP11, SPRR2F, SQOR, SRD5A2, SREBF2, SSTR1, SUSD4, TARS2, TAS2R50, TAT, TBXT,
TEKT2, TM4SF1, TRAF3, TREML2, TRPC4, TSHZ1, TSPAN1, TTC1, UCP1, VCX3A, VTCN1, WASHC1, WDR87, WNT3, WNT8B, ZNG1E

Silenced gene: KLHDC10
